Set: Tubulin inhibitor 6_NCI-H2122
Species: Homo sapiens
Database: Harmonizome dataset Tahoe Therapeutics Tahoe 100M Perturbation Atlas
Description: Tubulin inhibitor 6 perturbation in NCI-H2122 cell line (Tahoe Therapeutics)
Set type: drug perturbation
Association: gene-drug perturbation associations by differential expression of gene following drug perturbation
Measurement: gene expression by RNA-seq

Increased expression (100):
MYO1E, ERO1A, HSP90B1, FNDC3B, EXT1, OGA, DSCAM, LMO7, ARHGAP21, MAST4, KYNU, CD55, ATXN1, PDE4D, TJP1, HSP90AA1, GPRC5A, BZW1, ANXA2, GBE1, RBM39, PRRC2C, EGFR, CLIP1, HERC4,
PCBP2, FAM13A, H3-3B, BACE2, SQSTM1, TXNRD1, ZC3H11A, NFAT5, RPL26, HOOK2, ANKHD1, TOP1, ENO1, DNAJC3, DSPP, RPS12, GRB10, HMGA2, MXD1, SAMD4A, ELL2, EIF3A, ATP1B1, SPAG9, UBE2H,
TBC1D8, GULP1, RPS27A, SMURF1, AHNAK, LAMB3, LDHA, PUM2, GPBP1, FHIP1A, RAB10, KANSL1, LIMCH1, RPL34, P4HB, GSK3B, UBE2D3, ASPH, VCL, PFKP, UGCG, FNDC3A, ABTB2, RPS8, NCKAP1,
DTNA, EZR, INHBA, ANO6, SOD2, SIK3, RORA, CCNY, CTBP2, PTGES3, FOXO3, CYTH1, IFIH1, MED13L, BAZ1A, SMYD3, GDNF, CFLAR, ATP11A, RPLP2, PPARD, FAM120A, PICALM, TUFT1, MYOF

Decreased expression (100):
- FTH1 (ferritin heavy chain 1)
- IGFBP3 (insulin like growth factor binding protein 3)
- SLC24A3 (solute carrier family 24 member 3)
- FTL (ferritin light chain)
- ATP2C2 (ATPase secretory pathway Ca2+ transporting 2)
- LAMC2 (laminin subunit gamma 2)
- SBF2 (SET binding factor 2)
- RALA (RAS like proto-oncogene A)
- MAP3K20 (mitogen-activated protein kinase kinase kinase 20)
- MCL1 (MCL1 apoptosis regulator, BCL2 family member)
- GPC6 (glypican 6)
- ZMYND8 (zinc finger MYND-type containing 8)
- ANTXR2 (ANTXR cell adhesion molecule 2)
- APBB2 (amyloid beta precursor protein binding family B member 2)
- SMCHD1 (structural maintenance of chromosomes flexible hinge domain containing 1)
- MDM2 (MDM2 proto-oncogene)
- CATSPERB (catsper channel auxiliary subunit beta)
- MAP3K5 (mitogen-activated protein kinase kinase kinase 5)
- LPP (LIM domain containing preferred translocation partner in lipoma)
- SOS2 (SOS Ras/Rho guanine nucleotide exchange factor 2)
- RPL19 (ribosomal protein L19)
- SHB (SH2 domain containing adaptor protein B)
- CAPN2 (calpain 2)
- SOX4 (SRY-box transcription factor 4)
- ZBTB20 (zinc finger and BTB domain containing 20)
- CEACAM5 (CEA cell adhesion molecule 5)
- AGFG1 (ArfGAP with FG repeats 1)
- CCNI (cyclin I)
- MKLN1 (muskelin 1)
- FN1 (fibronectin 1)
- ITGA3 (integrin subunit alpha 3)
- SHOC2 (SHOC2 leucine rich repeat scaffold protein)
- STC1 (stanniocalcin 1)
- ZNF638 (zinc finger protein 638)
- RAB7A (RAB7A, member RAS oncogene family)
- CSTB (cystatin B)
- AP3B1 (adaptor related protein complex 3 subunit beta 1)
- PRKCA (protein kinase C alpha)
- MAP1B (microtubule associated protein 1B)
- ARHGEF4 (Rho guanine nucleotide exchange factor 4)
- TPI1 (triosephosphate isomerase 1)
- EPSTI1 (epithelial stromal interaction 1)
- RFX7 (regulatory factor X7)
- KLF6 (KLF transcription factor 6)
- HIVEP3 (HIVEP zinc finger 3)
- RBCK1 (RANBP2-type and C3HC4-type zinc finger containing 1)
- TIMP3 (TIMP metallopeptidase inhibitor 3)
- PKM (pyruvate kinase M1/2)
- RREB1 (ras responsive element binding protein 1)
- CLMP (CXADR like cell adhesion molecule)
- TMSB10 (thymosin beta 10)
- PITPNC1 (phosphatidylinositol transfer protein cytoplasmic 1)
- DENND1A (DENN domain containing 1A)
- ARID1B (AT-rich interaction domain 1B)
- PERP (p53 apoptosis effector related to PMP22)
- SEMA3A (semaphorin 3A)
- SERPINE1 (serpin family E member 1)
- HDAC8 (histone deacetylase 8)
- ATOSA (atos homolog A)
- BTBD10 (BTB domain containing 10)
- SPPL3 (signal peptide peptidase like 3)
- RPS19 (ribosomal protein S19)
- MYO1D (myosin ID)
- TRIP12 (thyroid hormone receptor interactor 12)
- HLA-A (major histocompatibility complex, class I, A)
- PPP1R12A (protein phosphatase 1 regulatory subunit 12A)
- STAU1 (staufen double-stranded RNA binding protein 1)
- THOC2 (THO complex subunit 2)
- CLDN7 (claudin 7)
- WASF2 (WASP family member 2)
- RBM47 (RNA binding motif protein 47)
- NUCKS1 (nuclear casein kinase and cyclin dependent kinase substrate 1)
- TXNIP (thioredoxin interacting protein)
- ATP11B (ATPase phospholipid transporting 11B (putative))
- SRPK2 (SRSF protein kinase 2)
- HLA-B (major histocompatibility complex, class I, B)
- ACTN1 (actinin alpha 1)
- MT2A (metallothionein 2A)
- STAT1 (signal transducer and activator of transcription 1)
- NKTR (natural killer cell triggering receptor)
- ZNF217 (zinc finger protein 217)
- NT5C2 (5'-nucleotidase, cytosolic II)
- SSH2 (slingshot protein phosphatase 2)
- PLCB1 (phospholipase C beta 1)
- MRPS6 (mitochondrial ribosomal protein S6)
- ZKSCAN1 (zinc finger with KRAB and SCAN domains 1)
- RAI14 (retinoic acid induced 14)
- TM9SF3 (transmembrane 9 superfamily member 3)
- RNF24 (ring finger protein 24)
- RAD51B (RAD51 paralog B)
- PRRC2B (proline rich coiled-coil 2B)
- S100A9 (S100 calcium binding protein A9)
- XPO1 (exportin 1)
- RPLP1 (ribosomal protein lateral stalk subunit P1)
- CD44 (CD44 molecule (IN blood group))
- CLIC4 (CLIC family member 4)
- UBE3A (ubiquitin protein ligase E3A)
- TBC1D5 (TBC1 domain family member 5)
- ANKRD36C (ankyrin repeat domain 36C)
- ZFP36L1 (ZFP36 like 1 zinc finger CCCH-type)
